Silenced gene: CCNB3
Species: Homo sapiens
Database: CM4AI KOLF21J CRISPRi Gene Perturbation Atlas, Harmonizome

Up-regulated genes (198):
JAM3, SPINK14, PARN, RANBP3L, ADCY2, TAS1R1, SPRR2F, PCSK5, DLL4, CA6, SKOR2, KRT80, THY1, PSKH2, OSGIN1, OR52B2, MROH2A, DUSP29, SATB2, GPR150, MPZL2, TMPRSS11F, DNAAF19, GPD2, RD3,
TRPV6, OSTN, ADGRE3, ZPLD1, PIP5KL1, FXYD3, RABGGTB, IQCF1, KLK12, TNIP3, CBY2, GJB6, FN1, APOF, FGF9, FAM90A1, DESI1, PDE10A, DPY19L2, ANGPTL8, KCNJ1, EIF2S3B, CIMIP3, MEIG1, INTS11,
IBSP, TBC1D3B, CATIP, RHOJ, TREML1, SHMT1, VN1R2, MYO16, CH25H, ZNF556, CA5A, ZNF853, NCF1, CGA, PLEKHS1, KCTD1, C1orf87, OR9H1, NT5DC1, EHF, LRTM2, IQCF3, RHOXF2, AMER2, PCM1,
GPR33, LRRC25, MSH6, TBC1D3I, TNNI1, MSX2, EVI2A, MIGA2, SPATA32, CSH2, RNASE9, C3orf22, GGT5, MTNAP1, TSGA13, LILRA4, RTN4RL1, CIROP, RTP3, ANKRD55, LEP, TCN1, OR2A1, AGAP2, TPSD1,
FABP12, LGALS12, MPC1, CCNA1, CRYGN, ELSPBP1, RGS9BP, MMRN1, THEMIS, ORC1, RAP2B, DIPK1C, XKR3, MYF6, ACOT4, KLK1, TPBGL, ALDOB, CHRNA1, OR52N4, KRABD1, TAS2R46, LRRC43, WWOX, GRIN1,
PDIA2, HOXC4, AOC3, GID8, ARHGAP20, RHCG, PIK3CG, OR2A7, CATSPER1, SPEGNB, ADAM2, TARM1, SLITRK6, PRAP1, EMC4, FOXN4, IL6, MPL, ORC5, FAM221B, AKR1B15, HNRNPAB, OR3A1, GAB3, OR2V2,
AGAP9, SIGLEC11, RUNX3, GZMA, CYP2D6, RRP1B, LBX2, RNF183, SMIM43, CLEC1A, MAGEA3, KIAA1614, CEMP1, CATSPERZ, DYNAP, C3AR1, TMEM221, TMEM31, CHRD, DHDH, CCDC187, SLC22A25, SCN4A, ANXA2R, ICAM5,
GPNMB, PLAAT2, DUSP6, TEX19, GRAP, PGAM4, GUCY2F, FGD2, WNT7A, OCM2, LHX5, GOLGA6L9, IKZF1, ADAMTSL2, WBP1L, LYPD5, OR1L8, CD6, NRROS, FZD1, EN1, TMEM185B, DEFB105A
